Gene list: LJP008 HCC515 24H-I-BET-0.12
Species: Homo sapiens
Database: Enrichr library LINCS L1000 Chem Pert
Set type: genes differentially expressed after treatment with a drug or compound
Resource: https://clue.io/

Up-regulated or higher (38):
AKAP12, AKR1C3, AKR7A2, BEX1, CA1, CD36, CDH1, CHGB, CLGN, CXCL12, EDNRB, FKBP1B, GPER1, GSTM3, H1-2, H2AC6, H2BC5, HBB, MAGEA12, MAGEA3, MAGEA6, MPP1, MUC2, NCF2, NEAT1,
NTS, PBX3, PCK1, PTPRN2, ROBO1, SQSTM1, STK10, STUB1, TSPAN13, VCL, XK, YWHAE, ZBTB35

Down-regulated or lower (33):
- AQP3 (aquaporin 3 (Gill blood group))
- ARHGDIB (Rho GDP dissociation inhibitor beta)
- ARL4C (ARF like GTPase 4C)
- BIK (BCL2 interacting killer)
- BPHL (biphenyl hydrolase like)
- C3 (complement C3)
- CALML5 (calmodulin like 5)
- CD74 (CD74 molecule)
- CDKN1C (cyclin dependent kinase inhibitor 1C)
- CKB (creatine kinase B)
- COL4A2 (collagen type IV alpha 2 chain)
- CXCL1 (C-X-C motif chemokine ligand 1)
- CXCL14 (C-X-C motif chemokine ligand 14)
- DEGS1 (delta 4-desaturase, sphingolipid 1)
- EFEMP1 (EGF-like fibulin extracellular matrix protein 1)
- FKBP11 (FKBP prolyl isomerase 11)
- GBP2 (guanylate binding protein 2)
- GPX7 (glutathione peroxidase 7)
- GRWD1 (glutamate rich WD repeat containing 1)
- KLK6 (kallikrein related peptidase 6)
- KRT17 (keratin 17)
- LPAR1 (lysophosphatidic acid receptor 1)
- LRIG1 (leucine rich repeats and immunoglobulin like domains 1)
- LTF (lactotransferrin)
- MDK (midkine)
- PDE4B (phosphodiesterase 4B)
- PLAAT4 (phospholipase A and acyltransferase 4)
- PLK1 (polo like kinase 1)
- TACSTD2 (tumor associated calcium signal transducer 2)
- TF (transferrin)
- TNFSF10 (TNF superfamily member 10)
- TPM4 (tropomyosin 4)
- TUBB2A (tubulin beta 2A class IIa)
